Obox1 Mesenchymal-To-Epithelial Mitigating Hyper-Proliferation GSE97859 2
Mus musculus, Enrichr library RNAseq Automatic GEO Signatures Mouse

Study: GSE97859
Set type: genes differentially expressed between conditions of a GEO RNA-seq study

Up-regulated or higher (250):
A4galt, AA986860, Acadm, Acp7, Acsl6, Adrb2, AI464131, AI661453, Akr1c18, Alcam, Alox8, Ankmy1, Anxa10, Anxa11, Ap5b1, Arg1, Arhgef16, Arhgef4, Atg9b, Atp12a, Atp1b1, Atp2a3, Atp6v1c2, Atp6v1d, AU021092,
Baiap2l1, BC100451, Bmp8b, Brme1, Bspry, Btn1a1, C130074G19Rik, C1ql3, Cacna2d1, Calcoco2, Capn1, Ccn2, Cd38, Cdh1, Cdhr1, Cdkl2, Cds1, Celf5, Cgn, Chac1, Chdh, Chit1, Cited2, Ckmt1, Cln3,
Cnksr1, Col17a1, Cpxm2, Crb3, Crmp1, Csrnp1, Cst6, Ctsh, Cux2, Cxcl16, Cyp2s1, Dact2, Dedd2, Dmtn, Dnajb9, Dsg2, Dsp, Edaradd, Ehd4, Eif1ad13, Elovl7, Emp2, Enpp6, Epn3, Eps8l2,
Erfe, Esrp2, Evpl, Fam124a, Fam219a, Fam89a, Fgfbp1, Fhl1, Fhl2, Fshb, Fstl3, Gabrg3, Gadd45b, Galnt6, Gas6, Gata4, Gbp7, Gm12033, Gm2a, Gm43064, Gmip, Gna15, Gng2, Gpd1l, Gpnmb,
Grb14, H2-Aa, Hand1, Herc3, Homer2, Hpdl, Igf2, Ildr1, Irf6, Isx, Itga3, Kcnh5, Kcnn4, Kiss1r, Krt14, Krt16, Krt17, Krt18, Krt20, Krt6a, Krt7, Krt8, Krt80, Lad1, Ldaf1,
Llgl2, Lpin3, Lrrn4cl, Lsr, Ly6g6c, Mab21l4, Mafb, Mal2, Man2b2, Map2, Map3k8, Map3k9, Mapkapk3, Matcap1, Mindy3, Misp, Mmp25, Mocos, Mreg, Mroh1, Mxd1, Myo1d, Ndrg1, Nectin4, Neu1,
Nfe2, Nipal4, Nmnat2, Nrip3, Nub1, Obox1, Obox5, Obox7, Osbp2, Ovol1, Ovol2, Oxct2b, Patj, Patl2, Pcsk6, Pcsk7, Pdlim1, Perp, Phlda2, Phospho1, Pik3r3, Pkp2, Pkp3, Plcg2, Plcxd2,
Plekha7, Ppp1r13l, Ppp2r2c, Prdm1, Prl2c3, Prss8, Prune2, Psd4, Psg16, Rcn1, Retreg1, Rfk, Rhod, Rhof, Rimklb, Ripk4, Rnf208, Robo3, Rpl10l, Rpp25, S100a7a, Sack1b, Sack1g, Sack1h, Scel,
Scnn1a, Sdcbp2, Tdh, Selenop, Sema7a, Serpinb6c, Serpinb9b, Serpini1, Sfn, Sgk3, Sh3tc1, Slc35f2, Slc4a11, Slc52a3, Slc6a15, Smad7, Snap91, Snupn, Sp8, Spata31e2, Sphk1, Spint1, Sprr1a, Sprr1b, Sprr2b,
Sptbn2, St14, Stx3, Tacstd2, Tafa3, Tbc1d9, Tbx20, Tdrp, Tent5a, Tfap2c, Them5, Thrb, Tmem120b, Tmem132e, Tmem229b, Trabd2b, Trp53inp2, Ucp2, Usp43, Vsig10l, Zbtb10, Zfand2a, Zfp968, Zfpm1, Zmynd15

Down-regulated or lower (250):
Nfix, Sdc1, Thbd, Pbk, Adgrl1, Cdkn2c, Oaf, Cdca7, Adam19, Tmem35a, S1pr2, Arl4d, Bub1b, Emilin1, Kif23, Cenpf, Ccnb1, Ptk7, Mta1, Nt5e, Llgl1, Armcx3, Fgf4, Mcm2, Bcl2,
Etv5, Espl1, Pclaf, Pamr1, Cdc45, Vegfa, Clec3b, Nuf2, Tcf19, Thy1, Tmpo, Dcn, Cd34, Trpv4, Ptx3, Mcm5, Tk1, Exo1, Prr11, Gm10182, Ugt1a6a, Nfib, Tnk2, Xkr5, Dek,
Tenm4, Kif22, Ptn, Plk1, Ttk, Incenp, S1pr1, Scara5, Cdc7, Nasp, Vtcn1, Tspan9, Cuedc1, Tmem198b, Ttc39c, Mov10, Tmem45a, Fam111a, Hdac7, Vcam1, Ncapg, Pcsk9, Arl4c, Chaf1a, Rad51ap1,
Mad2l1, Pold1, Cxxc5, Fstl1, Smc4, Pimreg, Aqp1, Serping1, Exosc8, Angptl2, Bub1, Kif20a, Krtdap, Mcm10, Ska1, Wdr90, Loxl3, Rrm2, Mybl2, Dtl, Olfml3, Tipin, Srgn, Ildr2, Fads1,
Cxcl14, Gdf15, Ccna2, Gas1, Slc20a2, Racgap1, Top2a, Tcf7l1, Map2k6, Plp2rt, Zfp36l2, Clspn, Fgd1, Clmp, Adgra2, Ntn1, Parp2, Mcm6, Ly6a2, Mdfic, Cenpa, Ccnf, Ncapd2, Lig1, Prim1,
Lix1l, Hmga2, Hmga1, Fam20a, Cdc6, Itgbl1, Cdca8, Cdh11, Ccnb2, Ly6c1, Sh3bp5, Abi3, Zfp503, Mcm3, Il34, Vegfd, Col6a1, Cacnb3, Cd248, Fgfrl1, Foxm1, Fst, Ezh2, Fbxo5, Pml,
Igfbp3, Zbtb12, Timeless, Tcf4, Knstrn, Ckap2l, Tacc3, Tnfrsf11b, Mcm8, Sfrp1, Cbx3, Msh6, Haghl, Tnfsf9, Cdca2, Nfe2l2, Nusap1, Gsdmd, Smc2, Lpl, Ube2c, Fzd2, Hmgb1, Fignl1, Prelp,
Ephb4, Insyn1, Hmgb3, Ifitm3, Kif2c, St3gal4, Vat1l, Gm13237, Sirpa, Mcm7, Dmpk, Aurkb, Adgre5, Efhd1, Ret, Txnip, Tead2, Ddc, Filip1, Cdt1, Lmnb1, Nppc, Chrdl1, Hspa12b, Pde9a,
Gnpnat1, Rfc5, Iqgap3, St6gal1, Gm18025, Csad, Spag5, Dlgap5, Tmem119, Adcy6, Ociad2, Zfp708, Hmgb2, Hmgn2, Cdca3, Loxl1, Tspan11, Cd276, Ces1f, Kif15, Nqo1, Macroh2a2, H2az1, Troap, Cdk1,
Birc5, Cavin2, Efnb1, Fez1, Ndc80, C1s1, Asf1b, Bard1, Slc2a1, Ckap2, Notch4, Entrep3, Cdr2l, Ctxnd1, Psip1, Gjc1, Sgo1, Sorbs3, Dhfr, Kif4, Nek2, Nipsnap2, Shcbp1, Pdgfrb, Uhrf1
